IGF1R knockdown 96h HT29
Homo sapiens, Enrichr library L1000 Kinase and GPCR Perturbations

Set type: genes differentially expressed after knockdown, knockout, mutation or overexpression of the named gene
Resource: https://clue.io/

Up-regulated or higher (300):
ABCC5 ABCD4 ABHD18 ABTB2 ADAMTS13 ADARB2 ADCY1 ADD1 ADRA1D AGGF1 AMELY ANKMY1 APBB1 ARSD ASPSCR1 ATG12 ATOX1 ATRAID AVEN B3GALT5 BIRC2 BRSK2 BTN2A3P BTRC C3orf36
C5AR2 CACNA1E CALCB CAPRIN2 CBFA2T2 CBX2 CCDC33 CCDC57 CDC42EP1 CEP164 CFAP44 CHAT CHRNE CMKLR2 CNOT8 CPLANE2 CPLX2 CREM CRHR1 CRIPT CROCCP3 CRX CRYBB1 CSAD CXCL5
DDR1-DT DELEC1 DENND6B DES DIDO1 DKFZP434C153 DMC1 DOCK6 DTNB DUSP14 DYM EGOT EGR4 EIF4EBP1 EIF4H ELK1 ERBB3 ERC2-IT1 ERF ESR2 ETV2 FAM153A FAM193A FAM53B FAM8A1
FBXW11 FGF21 FN1 FOXN1 FOXO4 FTL GAB1 GAGE1 GDF5 GHRHR GLB1L GLP1R GLRA1 GLRA2 GOLGA8H GPATCH3 GPATCH8 GPRIN2 GRIK1 GUCY1A2 GUK1 H1-1 H2AC13 H4C7 HCG4
HDGFL3 HIF3A HK2 HLA-C HMGXB4 HNRNPA0 HOMER2 HOXA4 HOXD9 HPS1 HRH2 HTR1A HUNK HYAL4 HYDIN ICAM4 IFNA1 IGH IGHG1 IGLV1-40 IGSF1 IGSF9B IL5RA INPP4A KAZALD1
KCNA2 KCNA4 KCNC1 KCNC3 KIF1C KIF5C KIR2DL1 KLF5 KLF6 KLHDC2 KLRC3 KSR1 LAG3 LARGE1 LAS1L LLPH LOC100130331 LOC100272228 LOC145678 LRIT1 LRP10 LUC7L3 LUZP2 LY9 LZTS1
MAGEL2 MAMLD1 MAP1LC3C MAP2K5 MAP3K9 MAPKAPK2 MAPRE3 METRN METTL8 MMP25 MRPS18C MTSS2 MUC3B MYH15 N4BP3 NCR2 NFKBIL1 NLRX1 NOX3 NPDC1 NPHP4 NUDT7 OBSCN OR12D2 OR7A17
OSTM1 P4HA2 PACC1 PCDHA5 PDE6A PEX16 PKD1P1 PKNOX1 PLCE1 PLPPR3 PNLIPRP2 PNN PNPLA2 POFUT2 POU4F3 POU6F1 PPIE PPY2P PRDM1 PRKAB2 PRKCG PRKDC PSD PTGFR PTPN21
PTPN6 PTPRC PTPRS QTGAL RAB31 RAP1GAP RELB RGSL1 RHOA RNF17 RPL13 RPL13A RPL23A RPL23AP53 RPL37 RPL7 RPL7A RPRD1A RPS10 RPS26 RPS29 RPS3 RRAGD RTEL1 RXRB
SAMD4A SCN4A SCUBE3 SEC24D SEMA4G SETBP1 SIRT5 SLC1A4 SLC25A44 SLC25A46 SLC35A5 SLC39A6 SLC6A2 SLC9A7 SLPI SMARCA4 SNHG20 SQSTM1 ST3GAL1 STAMBP STAT5B STUM STX2 SYN2 SYNPO
TACR2 TAS2R13 TAS2R4 TAS2R7 TBC1D22B TBX1 TBX6 TCL6 TDP1 TFE3 TJP1 TLL2 TMEM212 TMEM59L TMEM94 TMLHE TNKS TNNT2 TRBC2 TREH TRGV5 TRIM27 TRMT112 TTC3 UBR4
UBXN1 UCP1 UCP3 UNC5B UPK3B USP22 UTF1 VAMP5 VENTXP1 VN1R1 VPS53 WNT8B XCR1 YARS1 YIPF1 ZBP1 ZBTB7B ZCCHC14 ZFAND3 ZFTRAF1 ZIC4 ZMYND8 ZNF44 ZNF771 ZSCAN2

Down-regulated or lower (299):
PHTF2, C14ORF56, KCNE2, ST14, SLC25A17, SP3P, HOXB8, MYO7B, TRPA1, BUB1, VWA7, LIMK1, LINC00837, MED31, DPEP2, DDX43, ARMCX4, GTF2A2, IKZF2, PDE6H, TMEM109, NPAS3, AP3M2, ZCCHC10, CTNNA3,
CYB561, MEP1B, GNAT1, CDY1, PRPSAP2, EPHB2, TMEM184C, WNT11, KCNC4, ASPM, NDUFAF5, ZNF484, SLC22A4, FLJ11710, MRNIP, PSME1, CAPN10, SPINT2, FEN1, AFF4, DDX1, MOGAT2, SPATA31C2, BIRC5, WDR62,
H3-4, DDX21, DNM1L, OR7A10, NAT1, KLHL26, TSLIG2, ZSCAN32, MAU2, SIRT4, IRS4, RASSF9, SIGLEC9, NCKIPSD, P2RX2, NCLN, MRPL20, FOXE3, LRP8, BAGE, C19orf53, NR2C2, H2AP, GIPR, H4C4,
PCDHB1, NUP54, NLRP2, PURG, RPL27, MSL3, SOX1, ANXA5, SDC1, FBXO22, CDH9, LINC01587, MRM1, LGALS4, POLE, RPS24, SOX2, CLSTN1, CNGB3, TPT1, CCDC82, HADH, RNPS1, MAN1A2, NIT1,
MTUS1, HCG4B, ULBP1, FAM204A, GLUD2, PACS1, PCDHA2, GSTT2, FAM32A, CRYBA4, LBR, HTR1D, CFL1, SENP5, SPHK2, MBD2, ZNF550, MTNR1B, GPR32, TFEC, DCUN1D4, PSG9, FASTK, TNFRSF21, CRK,
OR10H2, TEC, GPR3, BICD2, WDCP, NYNRIN, LOC100131825, HFE, METTL5, NLK, POLR2D, PGRMC2, MYO1A, ACAT2, IRGC, ZNF287, HSD17B10, CDC20, TRPC4AP, SPATA1, WDR12, MEIS2, DOT1L, PDCD1, HCG9,
SLC5A7, PSMC5, GYPE, VEGFC, R3HCC1L, GSTCD, HEXA-AS1, NFRKB, APPBP2, FBXO21, ABCC1, PADI4, HOXC8, NR2F6, CELA2A, KPNA1, NUP88, DUSP21, ADAMTS8, KIF2C, ITGAE, TGFA, XRCC3, ICMT, AGO1,
VSX1, ENPP4, TULP2, LOC441601, MLYCD, RAN, ZNF839, PRKD1, PAPOLA, PPP2R3C, CUL3, PAPOLB, LOC647070, MRM2, CD4, RPS12, UBE2D1, IFNAR1, CCNT2, PKN2, DPY19L4, KIAA0509, SPIDR, ID2B, TTI2,
ABCF2, ECE1, ALOX12P2, PLEK2, CDC25A, TSSK1B, INSL6, CD2AP, ATG5, UBXN4, C1orf159, NHLH2, ADRA1B, PPP4R2, REEP2, TOR1AIP1, ATP2B3, SAP130, NOL10, BPNT1, MZT2A, TEX12, ZCCHC4, CSTF2, SHPK,
DOK3, RASA3, COLEC10, PRDM5, FZR1, ODAD2, RFWD3, EDRF1, NSL1, GPR31, ERP44, SLC5A6, PSMC1, CREB1, ZWINT, PITX3, TCP10L, MRPL35, NUP188, KMT2D, RGS6, FSTL4, RWDD2A, RBPJL, CXCL11,
MAPT, IAPP, CAPN1, BET1L, FEZF2, CLN6, DDAH1, ARK2N, ZNF79, TOP3A, FTSJ1, LPCAT3, GNAS, MTOR, RPL30, MIA2, OMP, HPCAL4, CDK5R2, TSBP1, PPIL6, ZPR1P1, PRDM16, FAN1, HARS1,
SRSF3, HSD17B3, MPL, SSTR4, TEX13A, ANKFY1, SPIN2A, TIMM9, HHLA1, SLC10A1, CD300C, SLCO1B1, PKDREJ, CCT8L2, GRIK3, ZNF711, SCAND2P, AGFG2, EXOG, HNRNPK, DSCC1, TWF2, COMMD8, RSPH6A
